Set: Sirt3 KO mouse GSE27309 sample 42
Species: Mus musculus
Database: Enrichr library Gene Perturbations from GEO
Study: GSE27309
Set type: genes differentially expressed after knockdown, knockout, mutation or overexpression of the named gene
Resource: http://www.ncbi.nlm.nih.gov/geo/

Up-regulated or higher (354):
2610027H17Rik, 2900064B18Rik, 3110005L21Rik, 4632427E13Rik, 4633401B06Rik, 4930503L19Rik, 5830407P18Rik, 6030442H21Rik, 6430590A07Rik, 6720475J19Rik, 9030419F21Rik, 9030607L20Rik, 9130004J05Rik, 9330159M07Rik, 9430047G12Rik, 9530029O12Rik, 9630010G10Rik, A230058F20Rik, A930004J17Rik, AA409587, AA415038, Abcd2, Acaca, Acss2, Actb,
Adamts1, Adamts9, Adcy10, Adprhl1, Adrb1, Ahcyl2, AI314760, AI853106, Akap12, Akr1b8, Akr1c14, Aldh1a7, Alpk2, Ampd2, Ankrd2, Ano8, Anp32a, Apol6, Apold1, Arhgap29, Atf3, Atp6v0d2, AW125324, B230334L07Rik, B930025B16Rik,
B930053N05Rik, BB166591, BC023105, BC023969, Bcl3, Bicd2, C130075A20Rik, C130079B09Rik, C230007H23Rik, C430003N24Rik, C530014P21Rik, C76555, C80425, C80998, Cald1, Ccdc3, Ccdc57, Ccl2, Ccl3, Ccl7, Ccn2, Ccnd1, Cd300lb, Cd38, Cd44,
Cd83, Cdh9, Cdr2, Cela1, Chrnb1, Chst12, Chsy1, Cideb, Cish, Cnksr1, Col3a1, Col6a3, Cryab, Csf1, Csrnp1, Csrp1, Ctla2a, Ctla2b, Ctss, Cxcl1, Cxcl10, Cxcl5, Cyp2r1, D130084N16Rik, D19Ertd409e,
D1Ertd75e, D3Ertd740e, D530037H12Rik, D5Ertd579e, D5Wsu152e, D630036G22Rik, Dbp, Ddx6, Dep1, Depp1, Deptor, Dhdh, Dusp10, Dusp4, Dusp5, E230012J19Rik, Ecscr, Egr2, Egr3, Ehhadh, Eif1a, Emp1, Eps8l2, Errfi1, Esam,
Ets1, F2r, Fabp5, Fads3, Fam110d, Fam43a, Fbxl12os, Fgl2, Filip1l, Fos, Fosb, Fosl1, Fosl2, Frmd4a, Gadd45a, Gamt, Gas2l3, Gbp2, Gbp2b, Gdf5, Ggta1, GM10003, Gm13889, Gm2590, Gm2897,
GM3426, GM3601, Gm8801, Gpnmb, Gprin3, Gvin1, H2-Q7, H2-T24, H2bc6, H4c3, H4c8, Hbegf, Heg1, Hephl1, Hes1, Hey1, Hilpda, Hk1, Hmgn3, Hmox1, Hspa1a, Hspa1b, Icam1, Id1, Ier3,
Ier5, Ier5l, Ifi202b, Ift43, Iigp1, Il33, Il6, Inhbb, Irgm2, Itga6, Itgax, Itih2, Itih5, Jun, Kcnc2, Kcnq1ot1, Kifc3, Klf10, Klf2, Klf4, Klf6, Klra20, Lama4, Lancl3, Lcn2,
Lep, Lgals3, Lilrb4a, Lmcd1, LOC100503146, LOC100505173, LOC75771, Lox, Lrrc8e, Lrrfip1, Lsm10, Ly6a, Macir, Maff, Mal2, Mall, Map3k8, Mcm8, Mecr, Medag, Mettl15, Mfsd12, Mgst2, Mir100hg, Mmp12,
Mob3a, Mt2, Mturn, Myadm, Myf6, Nab2, Nbdy, Nek6, Nfkbie, Niban2, Nmrk2, Myc, Arc, Npr3, Nrarp, Odad4, Olr1, Id3, Osmr, Otud1, Ovgp1, Pakap, Pank3, Pcolce, Pde12, Pde4b,
Pdgfd, Pgm1, Pir, Plaur, Plek, Plekho2, Pnldc1, Ppp1r15a, Ppp2r5b, Prg4, Prkx, Prr32, Prrx1, Ptgds, Ptger4, Pth1r, Ptprb, Ptpre, Ptx3, Pxdc1, Pxdn, Rab20, Rab32, Rab6b, Rasip1,
Rcan1, Rell1, Resf1, Rnd1, Rnd3, Ropn1l, Rrad, S100a4, S100a6, Sbno2, Scd2, Schip1, Selp, Serpina3n, Serpine1, Serpine2, Sertad1, Sgk1, Spp1, She, Slc1a1, Gda, Slc4a7, Smad6, Smad7,
Sncg, Sntb2, Socs3, Sorcs2, Sox17, Spa17, Spry2, Spry4, Sptbn1, Sting1, Sucnr1, Sybu, Syn2, Taf1d, Tagln, Tbx6, Me1, Tfpi2, Tgfb3, Tgtp1, Thbd, Thbs1, Timp1, Tlcd2, Tlcd3b,
Tm6sf1, Tmem182, Tmem184a, Tmem45a, Tmem45b, Tnfaip6, Tnfrsf12a, Tnfrsf23, Tpm4, Tspan4, Tuba1a, Tuba1b, Tubb2a, Tubb2b, Tubb6, Unc119, Vasn, Vgll3, Wdr53, Wdr89, Wsb1, Xirp1, Xpnpep3, Zeb2, Zer1,
Zfp36l2, Zfp938, Zswim6

Down-regulated or lower (246):
2810021J22Rik, 2810416G20Rik, 2900057H02Rik, 3300002P09Rik, 4631423B10Rik, 4930563E18Rik, 5033415L01Rik, 8030498B09Rik, A030001D16Rik, A930035D04Rik, Abca8a, Abra, Acsm3, Acta1, Actn3, Adam12, Adamtsl3, Adamtsl4, Adcy3, Adtrp, AI464131, AI956758, AL023051, Aldh1a1, Alg6,
Ampd1, Ankrd23, Apobec2, Arrdc2, Arrdc3, Art2b, Asb10, Asb11, Asb15, Asb2, Atf5, Atl2, Atp2a1, B130065D12Rik, B3gnt9, B930012P20Rik, Bcat2, Bcdin3d, Bcl6, Btc, C1ra, C3, Ca14, Ca3, Cacna1s,
Cap2, Casq1, Cbr2, Cd163, Cd209g, Cd96, Ces1f, Cfd, Chst8, Ckm, Ckmt2, Clcn1, Cmya5, Cnr1, Col2a1, Cox6a2, Cpa3, Cpn2, Cth, Cxcl13, Cxcl14, Cyp2e1, D130051D11Rik, D330050G23Rik, Ddit4l,
Dhrs11, Dhrs7c, Dhtkd1, Dleu2, Dpep1, Eci3, Eef1a2, Egf, Elovl3, Eno3, F13a1, Fam120aos, Fbxo32, Fcna, Ffar4, Fgfr1, Fkbp5, Fscn2, Gchfr, Gjb2, Gm5617, Gm6756, Gpx3, Gpx8, Gstm7,
Gstz1, H19, H2bc21, H3c14, H3c15, Hacd2, Higd1c, Hjv, Hpcal4, Hpd, Hrc, Hsd17b1, Ifi27l2a, Igf1, Igfbp4, Inmt, Irf4, Irs3, Itgb1bp2, Kctd15, Kdelr1, Klf15, Klhl41, Ldb3, Lhx8,
Lmod2, Lmod3, LOC548102, Lyve1, Mafb, Manba, Mb, Mcee, Mfsd2a, MGC7817, Mlf1, Mn1, Mreg, Mrps18a, Mup7, Mybpc1, Mybpc2, Myh1, Myh2, Myh4, Myh7, Myl2, Myl3, Mylk2, Mylk4,
Mylpf, Myom1, Myom2, Myot, Myoz1, Myoz2, Mypn, Nampt, Neb, Nelfa, Net1, Nmb, Nr4a1, Nupr1, Obscn, Ogn, Orai3, Oxct2a, Pcdhb22, Pcdhb7, Pcsk6, Pgam2, Phkg1, Pi16, Pik3ip1,
Pitx2, Plekhf1, Poln, Pon1, Ppa1, Ppp1r3c, Prodh, Pvalb, Pygm, Rab5c, Rasd1, Rcan2, Retn, Retnla, Rgs2, Rpl3l, Rtn2, Ryr1, Sav1, Scara3, Scn4b, Serpina1a, Sfrp2, Sft2d3, Slc12a2,
Slc40a1, Sln, Smco1, Smoc1, Smpx, Smtnl1, Snord116, Snta1, Srl, Steap4, Svep1, Syce1, Syt12, Tcap, Tjp3, Tmem38a, Tmem52b, Tmod4, Tnnc1, Tnnc2, Tnni1, Tnni2, Tnnt1, Tnnt3, Tox3,
Tpm2, Trdn, Trf, Trp53inp1, Tsc22d3, Tspyl4, Tst, Ttn, Tyw3, Usp2, Vapb, Vil1, Wfs1, Xlr4b, Zbtb16, Zfp146, Zfp185, Zfp810, Zfp867, Zfyve21, Zic1
